Gene list: Supplemental, PMC4607517 (Tablesupplemental)
Species: Homo sapiens
Database: Enrichr library Table Mining of CRISPR Studies
Study: PMC4607517
Set type: hits from tables of published CRISPR screens

Genes (105):
AASDHPPT, ABCD1, ADAM1A, ADK, ALAS1, ALAS2, ASNS, ASPS, ASZ1, BEX3, CASD1, CDD, CLPB, CNDP2, CRISP2, CRPPA, CSD, CTTNBP2, CUTC, CXCL9, DCK, DERA, DGKA, DNAJB6, DUS1L,
DYM, EEF1E1, FAM3B, FNTA, FUS, GATB, GATC, GCAT, GID2, GLK, GNAS, GRPEL1, HEMK2, HPRT1, HPRT2, HPT, HSPD1, HSPE1, ISCU, KLK4, LARS1, LDHA, LRBA, MAN2B1, MRPL36,
MSRB2, NAA10, NAGS, OGG1, OGT, OPN1MW, OPN1SW, ORF1, P32, P54, P58, PARC, PAX3, PDHA1, PDHB, PDP1, PHKA2, PITPNM1, PNP, POLA1, PRKG1, PROS1, PTA, PTH, PURA,
PURB, RAD51, RBFA, RELA, RPE, RPS6KA3, RPSA, RRF, SERPINA2, SERS, SLC25A1, SMF, SNF2, SPAG9, SSB, SUFU, TFPI, TKT, TKTL1, TPO, TPX2, TREH, TRIM25, TRMU, TYRP1,
UNG, UPP, UTP25, WNK3, YRDC
